Organism: Homo sapiens
Source: Harmonizome dataset LINCS L1000 CMAP Signatures of Differentially Expressed Genes for Small Molecules
Set type: small molecule perturbation
Association: gene-small molecule associations by differential expression of gene following small molecule perturbation
Measurement: gene expression by L1000 assay

Increased expression (59):
- DDX3Y (DEAD-box helicase 3 Y-linked)
- PTX3 (pentraxin 3)
- ARMCX2 (armadillo repeat containing X-linked 2)
- TOMM20 (translocase of outer mitochondrial membrane 20)
- RPS4Y1 (ribosomal protein S4 Y-linked 1)
- CTSG (cathepsin G)
- CDCA4 (cell division cycle associated 4)
- ITGBL1 (integrin subunit beta like 1)
- SKAP2 (src kinase associated phosphoprotein 2)
- CKS2 (CDC28 protein kinase regulatory subunit 2)
- ASNS (asparagine synthetase (glutamine-hydrolyzing))
- BGN (biglycan)
- TGOLN2 (trans-golgi network protein 2)
- KAZN (kazrin, periplakin interacting protein)
- MET (MET proto-oncogene, receptor tyrosine kinase)
- KDM5D (lysine demethylase 5D)
- SMAD6 (SMAD family member 6)
- LST1 (leukocyte specific transcript 1)
- EIF1AY (eukaryotic translation initiation factor 1A Y-linked)
- RGS2 (regulator of G protein signaling 2)
- LGALS3 (galectin 3)
- AMOTL2 (angiomotin like 2)
- DLEU1 (deleted in lymphocytic leukemia 1)
- DDAH1 (dimethylarginine dimethylaminohydrolase 1)
- DNAJB1 (DnaJ heat shock protein family (Hsp40) member B1)
- CLIC4 (CLIC family member 4)
- SLC7A1 (solute carrier family 7 member 1)
- POLR1D (RNA polymerase I and III subunit D)
- SLIT2 (slit guidance ligand 2)
- EPS8 (EGFR pathway substrate 8, signaling adaptor)
- DENND2D (DENN domain containing 2D)
- CDC42EP3 (CDC42 effector protein 3)
- IFI44L (interferon induced protein 44 like)
- IFITM1 (interferon induced transmembrane protein 1)
- SLC75A1 (solute carrier family 75 member 1)
- SLBP (stem-loop histone mRNA binding protein)
- FZD7 (frizzled class receptor 7)
- ENC1 (ectodermal-neural cortex 1)
- AXIN1 (axin 1)
- TBC1D9 (TBC1 domain family member 9)
- MAPT (microtubule associated protein tau)
- LEPR (leptin receptor)
- NR2F2 (nuclear receptor subfamily 2 group F member 2)
- OAT (ornithine aminotransferase)
- ID4 (inhibitor of DNA binding 4)
- PTGES (prostaglandin E synthase)
- NEFH (neurofilament heavy chain)
- HOXB6 (homeobox B6)
- ZBTB18 (zinc finger and BTB domain containing 18)
- CCDC92 (coiled-coil domain containing 92)
- ANK3 (ankyrin 3)
- UGCG (UDP-glucose ceramide glucosyltransferase)
- MYB (MYB proto-oncogene, transcription factor)
- FOLR1 (folate receptor alpha)
- 1060P11.3
- ALOX5 (arachidonate 5-lipoxygenase)
- ZNF91 (zinc finger protein 91)
- PEG10 (paternally expressed 10)
- ZNF586 (zinc finger protein 586)

Decreased expression (72):
NDN SPRR1A IGHM IL1RN TIPARP KRT13 CALML3 TP53I3 RAD23B CXADR ADH5 MAP7 SCPEP1 SMC1A CPE CLU IGL MAGEA3 PIK3R1 MYO1B CLCA4 CADM1 GREM1 MTUS1 MMP12
CSRP2 FABP5 GLUL IGSF3 TMOD1 MMP3 REG1A GAGE3 MEIS1 MAOA KRT5 PALLD EGFL6 S100A7 ZW10 FBLN1 ACKR3 DSG2 CD9 REG3A ARG2 GUCY1A1 CSRP1 HAND2-AS1 IGHD
ADA KIAA0930 ITGA6 ROBO1 JCHAIN SPRR1B RFC5 TBX3 JAM2 F11R CD200 SPRR3 CLTB PRAME ITM2C XIST PER1 CLCA2 DUOX2 MAGEA6 S100A8 AKR1B10

Set: BRD-K15086322_-666_A375_6.0_h_10.0_um
